Gene list: Baicalin_LS 180
Species: Homo sapiens
Database: Harmonizome dataset Tahoe Therapeutics Tahoe 100M Perturbation Atlas
Description: Baicalin perturbation in LS 180 cell line (Tahoe Therapeutics)
Set type: drug perturbation
Association: gene-drug perturbation associations by differential expression of gene following drug perturbation
Measurement: gene expression by RNA-seq

Increased expression (100):
HSPA5, HSP90B1, LMO7, SPTBN1, RNF145, MACF1, NDRG1, FAT1, TNFRSF10B, EEF2, GFPT1, MYH9, EREG, GPRC5A, CEMIP2, NFAT5, GOLGA4, MED13L, TXNIP, OGA, ONECUT3, PDIA4, CANX, MDM2, WAC,
KLF5, RAB3GAP1, FAM13A, CEMIP, CDH17, EXT1, DSCAM, ZFAND3, RBM39, GARS1, AREG, TIPARP, MUC13, MYO5B, LGR4, SHROOM3, COPA, CTNND1, AFDN, RNF43, KMT2E, KDM3A, CALR, YTHDC1, DSPP,
SOX9, IARS1, PCBP2, UBE2H, GAREM1, MBNL2, TFG, USP9X, ANKRD11, EPS8, ERRFI1, UBE2D3, ATP2B1, SPTAN1, SEC31A, NEBL, PPP1R15A, HSP90AB1, GPCPD1, GDF15, HSPA8, DHX15, SPRED2, TNFRSF21, TCF7L2,
CNOT1, RAB1A, PLEC, MARCHF6, HDLBP, FHIP1A, ITPRID2, CDC73, COG5, FOXO1, TGFBR2, TANC1, FHL2, ITGB1, NPM1, NUP58, DYNC1H1, MYO10, USP3, TNKS, STT3B, CUL3, TRA2A, DUSP4, USP6NL

Decreased expression (100):
NPSR1, PTMA, TMSB10, MUC6, TPT1, RPS6, MUC5AC, HSP90AA1, NALF1, S100A6, ACTG1, POTEF, ATP1B1, ALCAM, GREB1L, GRIN2B, RPL9, RPL35A, RPS8, MUC17, GAPDH, CALB1, TFF1, TFF3, HMGA1,
PHLDA1, RPS24, RPS25, KRT18, RNF217, TUBA1B, PTPRK, RPLP2, SLC35F3, MUC5B, GMDS, BCAT1, ANTXR2, GBE1, LGALS3, KLK10, RPL23, RPLP1, PERP, LMNA, IMMP2L, MAML2, PABPC1, RPS27A, ATP5F1B,
FHIT, RPL7A, GPHN, RPS19, PFN1, FERMT1, SH3D19, SOX4, RPLP0, RPS23, CD55, DIAPH2, AGAP1, LSAMP, DEK, RPS14, SAMD5, TUBB4B, PDE4D, ENO1, KRT19, FOSL1, DLG1, PITPNC1, RPS21,
PKM, TPM4, GCC2, RPL34, TPI1, RPL15, RIN2, RPS16, CBX3, RPL36A, HSPD1, RPL12, F3, CALM1, SERBP1, HMGB1, PSMA7, LRRFIP1, RPS13, SRPK1, RPL8, RPL37A, EEPD1, RPS29, RPL31
